GSE202434,GSE202438 9 V 11 TALAZOPARIB HUMAN
Homo sapiens, Enrichr library RummaGEO DrugPerturbations 2025

Study: GSE202434, GSE202438
Set type: genes differentially expressed after treatment with a drug or compound
Resource: https://rummageo.com/

Up-regulated or higher (492):
B4GALNT3, EHF, DYM, CAMSAP2, FAM168A, RGS10, SERTAD4, GBA1, PSME4, DPRX, SLC7A1, RHOBTB3, TRIM44, INHBA, LRFN1, DIPK1B, AP2A2, ABTB3, BTBD3, IGSF9, PDCD11, SALL4, RNASE1, SMG5, MFHAS1,
ST6GAL1, IKZF2, ATRN, NDUFS6, UBE4B, LOC102724428, ZIC1, TSPYL5, NEDD9, MAGEA4, FAM110C, IGSF3, PI4KB, SNX17, PROSER2, BLOC1S5, VCP, KDSR, ZNF12, ACSL1, RIPK4, EPAS1, GMDS, TYRO3, TRAK1,
APH1A, FOXO1, CBX2, LMNB1, ESRP1, SF1, CXCL16, ZFAND5, SLC35E2B, CACNG4, TOP1MT, PKP1, MRTFB, EGLN3, FXYD3, LUZP1, GNA12, MATN2, CD109, KIF1B, LMBRD1, PELP1, MAP3K4, KDM3B, NAGA,
GJA1, EYA3, FUNDC2, FUCA1, SLITRK6, SLC7A5, CHST15, PTPRK, BMF, SFTPA2, PAWR, KDELR2, TNKS, ANOS1, TAGLN2, HOXD8, DPP3, DAAM1, CORO2A, XPR1, WASF2, LYN, MVK, PABPC4L, TFAP2A,
ZFP36, AP1M2, ABCA2, YIPF4, TNNT3, ATP8B1, CRYBG1, PRKAR1B, VPS39, MYO1D, CD24, CHID1, NDST2, TRIM16, MYO1B, ANKS1A, RMI2, FOXRED2, CTAG2, AP1G1, TGIF1, ABLIM1, DRG2, FGFR2, ANKLE2,
INHBB, MAGEA11, CCNG2, SETDB1, PDIA3, TPRG1L, ADGRF4, PBX1, DAB2, TET3, MED13L, AMOTL1, GPNMB, SERINC2, EXOC6B, HADHA, GANC, VPS4B, SEC24C, GABARAP, COX7B2, APOBEC3B, TRPM2, NMRAL1, LITAF,
CCDC97, PHF13, TRIO, BCL11A, MCM5, RICTOR, ENAH, BRWD1, TP53TG3F, TMEM45A, OTULIN, SH3PXD2B, KIF20A, FAM234A, TRIM24, SLC19A1, SP8, TP73, CACHD1, SLC15A2, CDC50B, ARRB2, MYO10, BCHE, EMC4,
SELENON, CHORDC1, ECI2, CCZ1B, ZNF704, MYH10, ICE1, RAVER1, GOLPH3, KLF5, NBR1, BCL7A, SPG11, SUN1, PERP, PLA2G2A, MPZL2, AHR, TRIM62, SURF4, LGR4, MAG, KNL1, ILRUN, SMIM29,
SCARA3, SNRNP200, S100A2, FZR1, EPHA4, RAB25, H3C7, MEST, SACK1A, SH3YL1, HECA, PABPC4, SACK1B, SERPINB13, TOP2B, HTATIP2, KRT15, B4GALT1, EIF3B, CCDC186, AGTRAP, PYGL, GALM, CHD4, PDK3,
ATXN7L3, TBL3, INAVA, ALKBH5, CLUH, SBF2, ZNF324, CLDN7, RPSA, DDX6, FOXN1, ZNF445, TRPV6, EPC2, JAGN1, ARHGEF39, HADHB, GRHL2, PLEKHF2, CTNNA1, KREMEN1, NDFIP2, CRISPLD1, GTF2I, FOXJ2,
SLC6A8, HSPA5, GDNF, UST, MTUS1, WWC3, PAIP2B, ASXL1, WDR33, GSTM4, TNFAIP8, EIF5AL1, FUOM, SUMF1, ATRX, CDH15, OR8G5, FAM114A1, PXDC1, PPP3CA, IGF2BP3, MAP2K6, MAGEA3, ZNF652, SH3RF1,
PDZD2, RPS4X, HEATR5B, GGCX, SAGE1, MTMR12, KIAA0040, LCOR, TWIST2, DHTKD1, MSL2, DNAAF5, GCNT1, TNFSF10, TMEM131, USP22, SYTL3, ZNF584, HAPSTR1, HNRNPU, ARID5B, TSPAN13, TDRP, FBXO32, RNF144B,
CLASP1, CT45A10, ZNF516, MLLT3, JAK1, FXYD5, MYO6, CTDNEP1, FBXL13, PCBP1, EPN3, OST4, LPCAT1, ADM, KIAA1549, MPND, RBL2, CCNI, SPTLC3, RPLP2, RNF168, NRBP1, C19orf12, ACTG1, CHRAC1,
CDIN1, DHCR7, ITPRIPL1, CLDN4, RPL31, PTGES, POU2F1, SH3BP5, ROCK1, ALDH9A1, THADA, ATP2A2, PLEKHM1, TOR1AIP2, RAB6D, SGPL1, SLC40A1, OLFML2A, PFKFB3, ASB13, NCOR1, OAZ2, CLCN7, ZNF804A, ADGRL1,
PRSS16, BMP8B, SCPEP1, KLHL13, SORD, PGAP6, GJB3, HTR2C, DPAGT1, EXOSC10, TRAPPC9, IGF2BP2, HOXD1, SLITRK3, PGRMC1, PUM1, PTH2R, UBL3, GID8, MYBBP1A, ADNP, VPS18, DHCR24, FAM20B, RYR1,
RAI14, ZDHHC9, CARD6, MEGF9, ACKR3, PTK2, LYPLA2, CCNF, ABCF3, UGT1A10, PRCP, BBOX1, SEPTIN6, RASSF3, COPG2, ARHGEF11, MB21D2, CTDSPL, MDC1, TM9SF4, CD151, PGRMC2, NGB, TRIB1, GRID1,
ATRAID, EPB41, NATD1, PTGFR, SORT1, SLC8B1, BAIAP2L1, SLC2A3, CLSTN1, VGLL1, CBFA2T2, FOXP1, AGO2, TRIM59, DDI2, OTUD7B, CD276, DSC3, TMEM214, SALL3, COPA, SDHA, CT83, XXYLT1, ETS2,
MARCHF6, OSTF1, DCAF7, HHAT, ARMCX3, KRT1, CNTNAP4, VPS26C, FNBP1L, AGBL5, IFT172, MYH8, KDM5B, KIAA0930, ATP2B4, CTNNB1, LONP1, BPGM, MFAP1, SLC12A7, VASH2, YPEL5, DYRK2, ERBB3, ZXDA,
VPS13D, CHERP, TMEM255A, SHTN1, RRAS2, SOS1, WDR83OS, ENOX2, H2BC9, ZNF883, ANTXR1, LOC102724023, TES, MAPK13, MAGEA6, BRD3OS, ARHGAP32, TALDO1, PCIF1, CPA4, EIF2AK1, CTSH, H1-2, LATS1, F11R,
SLAIN2, JPT2, CLDN1, KHDRBS1, PATJ, SPPL3, SYNGR2, BAHD1, CPOX, RFX2, HDGF, CHML, BEX4, UBE2G1, PIK3C3, CYFIP1, IRF6

Down-regulated or lower (1593):
SERPINE2, TAF1D, SLC25A28, ANO6, IRAK2, MMP1, SCG2, SLC6A9, MVP, PTK6, SERPINA5, MAPKAPK5, NCAPH2, ZNFX1, GPAT4, KCNJ2, NXF3, ZNF701, PARP4, ULK3, ZNF785, MBOAT2, CRIP2, DDIT3, DIDO1,
ZSCAN12, NT5C3A, PPT2, B3GALT5, IFI44L, APOL3, FLII, ITGB1BP1, ARHGAP18, HLA-DPA1, FOSL1, IFI35, ATG101, ATP5MJ, TLCD5, ESCO2, PEG10, ERRFI1, CES2, TMEM147, MYADM, PCM1, ICA1L, MAFG, TRIB2,
FOXS1, SP100, STEAP2, BCS1L, AP1G2, NBPF8, ABHD8, TTC14, MALL, SLPI, MTX2, ESR2, SLC25A4, EMP3, CRACDL, CSRNP2, MTHFD1L, EME1, TBCB, UPP1, SYAP1, DPY19L2, C6orf47, MBD4, CIITA,
MARS1, NCAPG, CHN1, CALHM2, PARP9, PXMP2, PECAM1, MYL6, CASP8, CALB2, CACNA2D4, NRSN2, BLZF1, CXCL10, NDUFAF2, UQCC1, C11orf24, PCDHGA5, TRIM5, PNMA1, ABCD1, LPIN1, FBN1, SLTM, CLTB,
DPY19L1, ZNF761, IKBIP, ATP5PF, BMPER, NFKBIZ, ZNF428, USP17L1, IFI44, WASHC2C, BTN2A1, NDUFS8, MMP24, KHDC4, ATP5ME, VTI1B, TCIRG1, SOCS4, ABCC4, NFKBIL1, RAD51D, S100A4, NOP56, ATAD2B, SETD3,
ANLN, CALU, GMPR2, RPS19BP1, OSBPL6, CLK4, IL24, FAM167A, RARRES1, FAM89B, SPON1, OSCAR, CXCL12, TNS2, CAPRIN2, BATF, SLC20A1, ATP6V0A2, DPYD, GRM8, COLGALT2, SLC13A3, IFT25, OXNAD1, LDLR,
ZNF92, RPS27L, USP18, ACOT1, ARL2, PID1, MAMLD1, STOML2, CAPN2, IRAK1, WSCD2, CIB1, MYBL2, AP3M2, DNAJB6, LGR6, KLHL3, DNER, SLC25A12, FLOT1, LOXL1, PAX8, VIM, OAS3, SCRN3,
ETV1, ZNF174, PRAME, STXBP6, HEATR5A, RSRP1, CENPO, CCNL2, VAMP1, OOEP, VPS37A, TRMU, CDCA2, VAMP8, SULF2, ATP11C, RGS7, HS3ST1, TAGLN, ITPRID2, SYNM, ATP6V1D, IAH1, IFIT5, TEX29,
ANXA3, FNBP4, CEP152, CCNL1, PLPP6, ANP32A, DPF3, DUSP10, TMSB10, EMP1, ITGBL1, EPHX1, OGFRL1, RSU1, ARHGAP30, CCDC51, IDH2, CA2, ATAT1, FBXO22, ZPR1, CYB5R2, SMPX, SLC43A3, STK24,
CALB1, RTP4, ZNF347, USP25, ABI2, EID1, ADIPOR1, CCDC86, MLPH, ZEB2, NAPRT, RNASE7, CPAP, SLC25A21, GART, SAA4, POLR1H, SARM1, HSD17B12, COTL1, SMAGP, TCN1, LY6D, HSD3B7, GNG11,
RELT, STAMBPL1, BCL2L1, NNMT, CCDC14, UHRF2, ZCCHC24, CREBZF, NCAPG2, CCDC181, TOMM40, ADPRS, GARIN1B, DLST, LMBR1, LAPTM5, GAB2, TPK1, GP1BB, RCBTB1, CEACAM6, MYRF, STK17A, FGF9, PTX3,
GDF15, HMOX2, TCF19, PCNX2, INSYN1, MRFAP1L1, C2orf66, BCAR3, TARBP1, ABCA1, MDP1, ERCC1, GORAB, BOD1, MMD, TNFRSF10B, ATP6V0D1, SPNS1, UROD, ZIC2, SAMHD1, MFAP5, DUSP6, MYL12A, SCGB3A1,
HOOK2, MX2, PXK, PCDHGB7, SH3TC2, RBP1, NPIPA2, GALK2, TREX1, CTPS1, LCN2, YME1L1, APOM, CRABP2, TGFA, ZDHHC2, SCML1, GALNT5, TUFM, C4BPB, ZNF25, GOLM1, CBFB, OGFOD1, ARL4C,
TIMM23, CLIC5, ATP5PO, LIF, KAT2B, DNAJC2, ABHD16A, ID2, SH3RF3, XPO4, ZNF211, MRPL16, KCNK5, ADCY4, ADAM19, PIP4P2, PIKFYVE, ADAM22, DCUN1D2, SUCLG1, MYCN, ACAD11, TMEM139, CD63, CASP10,
PPP2CB, BIRC3, SOD1, DPP4, APOBEC3G, SENP1, IFT20, TIMM10, LZTS1, GDAP1, RHOJ, KLHDC7A, SNX21, RASSF8, KIAA1755, UQCRFS1, NGDN, LTB4R, NCEH1, GABRE, WASHC2A, EVI2B, CCL2, STS, SELL,
PARP6, CEACAM1, NUP85, HYAL2, PNMA6A, ABI3, SPDEF, LY6K, DGKQ, ZNF550, PARP3, HLA-DRB1, RPS7, MYOF, ACOX2, AP3S2, MAD2L1BP, ANKRD1, AP1S2, POLE4, IFNGR2, PBK, RCAN1, MGLL, CPEB2,
GPAT3, AGAP4, IL1A, GSTO2, NRG1, TM9SF2, CPXM1, SLC38A3, ZEB1, ANKRD52, STN1, MALT1, MEA1, AK6, NDUFA13, CRH, SLC45A3, TUBE1, HJURP, CLIC1, ACTN1, CUL1, UBFD1, SLC38A1, LYPD1,
MDK, ATP6V0B, SLFN12, TXNDC15, DES, HYI, PCK2, HRH3, RNF181, GARS1, SDR16C5, PDCD1LG2, PARD3B, SPATS2L, DTX3, SF3B6, MASTL, ALS2, COX4I1, SLIRP, EMC9, UBE2C, DHRS9, MATN3, IDS,
PDCD5, FKBP10, COLEC11, TTL, FTL, CSTB, PLSCR4, DDX1, CEP170, ST3GAL1, CLDN12, LARP1, HLA-E, METTL17, PODXL, NPC2, ZNF226, ZNF239, LPAR1, CCDC69, UIMC1, CD74, ALDH1L2, KRT8, ATP6V0E2,
RPS19, SLC35G2, RCBTB2, FBXO41, ZFYVE28, BORCS8, TGFB1I1, STX2, PYGB, MMP12, CFAP73, DBNDD2, ZNF354A, SEC14L3, ARRDC4, SERPINB9, NUAK1, ARL10, ZNF391, GALNT11, WAC, FKBP11, PNISR, GOLT1A, KMT5A,
SLC7A4, ATOX1, CENPU, KCNQ3, KHDRBS3, DNAH2, AIG1, LAP3, TMEM208, ZW10, HACD1, SLC9A7, LGALS3, KCTD15, DCBLD1, CSNK1E, PHF5A, OTOP3, PABPC1L, FERMT3, NKX2-5, HEATR3, VSIG2, ZNF302, MYBL1,
NDUFA3, RARRES2, PLK3, PLCD3, NOTCH2NLR, CNPY2, PIP4K2A, ATG16L1, PPY, ICAM1, NEK9, BIN1, THAP4, ERAP2, NGEF, C1orf216, HMGXB3, EPHA2, PTPRN2, UBD, NVL, POLK, ARGLU1, MRAS, NR1H3,
FAM216A, FES, DAB2IP, AK1, PLA2R1, ATP5F1E, PADI1, ENTPD4, TRIM22, ELOB, C15orf62, B4GALT5, COL6A3, DDX17, DNAJA3, CD55, COPZ2, CDCA5, CAPN5, GDPD5, OSGEP, SLC38A6, STC1, HOXB9, TRAPPC10,
TRAP1, EREG, PSIP1, NHS, PDHA1, MBTPS2, HSPA13, OSER1, XAF1, SKIC8, RPL39L, CD58, RPL23A, PM20D1, SLC26A7, DYRK1B, COCH, ZNF839, GNE, LRIF1, PNPT1, GLIPR1, TRIM35, SMOX, XYLT1,
VAMP5, ABL2, HAPLN1, PLLP, PDLIM7, LRRK1, KISS1, HINT1, PLK2, LIME1, WDR1, TMEM198, SDC2, FKBP1A, KRT85, SLC2A10, SHMT2, FAM177A1, ATP5MC3, TEFM, MYLK, NAP1L4, PMAIP1, CIBAR1, IFITM3,
LGALS9C, KLHL42, FGF13, KLHDC7B, NSRP1, ZNF467, KLF6, GALNT10, ACTR3C, CLDN23, BPI, POLR2I, SNAPC1, ACOT12, EIF3M, GPR132, NR3C2, PFKM, SPATA20, MITD1, POLM, NUDT22, CPPED1, BSCL2, ENPP4,
FBXO6, AREL1, NUDT6, TSPAN9, SLC22A4, POLR3D, ZNF829, TFPT, SLC17A9, MELTF, TLR4, LNX1, HLA-DMA, NT5C, GMNN, IGFBP1, FCHSD2, SNTB2, GTPBP2, SPEF2, TRIM25, PRKAR2B, KCNA3, PIGG, CIMAP1B,
GSTM3, MAN2A2, PPIG, MACF1, TSPYL4, CLIC4, TRAPPC6B, TNFSF12, REV1, THBD, DNMBP, KLC1, ARHGEF2, CORO1A, DENND5B, SLC24A3, HPDL, SULF1, TTC9C, NDP, LAMP3, SRPRB, FGFR1, DSN1, IFRD1,
DDX49, RUVBL2, MRC2, MESD, DNAJC1, FOXRED1, PRR3, THNSL2, HCN2, RANGRF, G0S2, NEB, UBE3C, PHLDA1, PLBD1, ARSG, ZNF354C, SRPX2, CD40, NEDD8, ADRA1B, MPC1, CNIH3, UQCC5, MUSK,
ITGA2, CDYL2, IDO1, FUT8, MICB, PRSS21, RNF166, FADS2, PCNX4, MOGAT3, B3GAT3, RAP2A, SLC41A1, C1QTNF5, KCNK2, HPCAL1, ACER3, INSYN2B, VIPR1, CIPC, NLRC5, RTL9, PPM1K, SERPINB1, ARHGEF25,
STYK1, PARP12, FEN1, SEMA7A, PKM, PRELID1, AXL, ACOT8, ANXA6, SNRPE, NLK, FAM50A, ZNF621, SAA2-SAA4, TGDS, RAB5IF, NFATC2IP, COPRS, CYSTM1, IRF9, LOX, RNF4, GJC2, NKTR, STAU1,
TRIB3, CARS1, C12orf57, SH3BP2, DPYSL2, ARMCX4, STRADB, PRKCG, F3, OAS2, MYO5C, VLDLR, RBM39, PDLIM2, ADM2, KRT18, COL9A3, MYSM1, RNF145, NOP58, IL1RN, CHMP7, PLEKHB1, LRRC37B, SHFL,
CEP250, S100P, NBPF12, SMC6, LETM2, PRKAG2, MRPL52, MRPS5, ASB9, COQ9, MCFD2, ACTRT3, SCNN1A, LSM1, PIWIL1, SYNE3, DUSP5, LTO1, DDX5, KCNN4, PCF11, ADAM8, CLN5, STX16, AKT3,
SYTL4, ATP8B3, USP45, AIDA, OLIG2, SDCCAG8, ENTR1, TP53, BCL7B, HKDC1, TSLIG1, KLRC1, NT5E, EIF2B2, ARHGAP21, NDUFS3, OCIAD2, CERK, BUD31, RPL22L1, ERCC2, TRIM52, PTPRJ, OLA1, LOXL2,
IRF7, GPR68, MARK3, NRP2, HLA-DRA, BTBD6, PSMB9, ZNF175, FCGRT, MICU3, DNAJA4, SLCO4A1, MROH6, ZNF185, DTX3L, HSD11B1, ATP6V1B2, FOXD1, MAP1B, RPL26L1, ABCF2-H2BK1, TNNI3, MESP1, ENC1, FGFRL1,
ZNF32, ZNF485, AGPAT1, VMP1, STEAP1, DHRS4L2, ZNF22, F8, FZD4, DCBLD2, SOX9, NRP1, SERPINH1, CKB, SSR4, SAMD9, DRAXIN, RPL7L1, CD99L2, GAPDH, TRAF4, HLA-C, DUSP4, ABCA9, CPNE8,
AFG2A, CSPP1, AGAP6, ISG20, WARS1, RAI1, ACIN1, GVQW3, P4HTM, DDX60L, NECTIN3, SLC38A2, WIPF1, XRCC2, SLC35F3, TERT, ULBP1, NAA10, INPPL1, BTC, DOCK9, ESYT2, PHC2, ANXA5, UTP6,
TM7SF3, PLAAT4, ZNF655, ERH, CHRM4, CRAT, TCEA3, EEF1B2, NDUFA6, PPP2R3C, WFDC2, TEAD4, PINX1, CTNNBL1, AREG, TM4SF1, CCNG1, ENO2, TAB3, IGSF9B, ARHGAP20, SLCO1B3, MEDAG, MOK, CADPS,
SMPD3, GULP1, RENBP, SPARC, ARF3, TOMM22, EOLA1, TFB1M, RANBP17, ERCC3, ABRAXAS1, SUSD5, ATP6V1E1, TRIM40, SECTM1, DSCAML1, AKR1B1, HERC3, SEC61G, AFAP1, LLGL1, PSME3IP1, PRR15, SCO2, LUM,
RAB24, PPIL3, CORO2B, ARL2BP, TP53I11, HLA-F, PDE6D, PCID2, CACNG8, FLG, IFI16, ZNF300, ARRB1, ABCA10, NEMP1, CPVL, ZNF83, UBAC2, TRIM21, WDR12, MPZ, SLC28A2, PLTP, NKX3-1, DDIT4,
SAMD9L, OAF, MNMIP1, RAD52, TGFBR3L, GPT2, JRKL, NEMP2, UGGT1, RBM3, ASAH2B, RHOC, PRNP, ARHGEF7, EZH2, UTP4, PHB1, GORASP2, LAMA4, SMIM10, MAPK12, SDF2, DCLK1, MXRA8, ETV5,
ALG2, RHEB, RPN2, DDTL, APEH, PLSCR1, GUK1, STK10, LSM8, ZNF570, FANCI, TIMP4, SCAF11, DCTN5, RASSF1, HSD17B4, AEN, GPR180, NDUFC2-KCTD14, CTSE, RNASE1, KCTD12, LOXL4, MX1, PPP3CC,
HLA-A, EOLA2, C14orf119, PLAUR, LACTB, UQCR11, GPNMB, LUC7L3, BMP4, PRND, NPEPL1, MYL2, PIP4K2B, UBXN1, EPSTI1, KLK6, NKD1, GLRB, GRID1, RTL8B, RPL29, NOB1, SIVA1, RMC1, HMMR,
PACSIN2, C16orf54, CSPG4, ATL1, PRMT5, ISG15, GFPT2, CFL2, HAUS6, MYO19, C6orf62, RIGI, RCN1, BNC2, GTF2E2, ZNF773, GADD45A, STMN3, CCDC88C, RDH11, JAM3, ERCC8, IFIT2, RHOF, ZGRF1,
TOR1A, TPD52L2, CTSC, ACSM5, CALM1, CFB, PSMA7, NMNAT2, SNORC, ATP5MC2, ST3GAL2, RAC2, TNFRSF12A, MRPS11, CPNE7, USP51, TRAPPC13, ING5, ZDHHC14, DNAH14, ADO, SMOC2, FGF21, CFLAR, COL8A1,
GOLT1B, BABAM1, OAS1, EVA1A, WWTR1, ARHGEF37, ZNF736, NAE1, RDH14, TRPS1, PGLS, PPARGC1A, TOMM34, CCNB1IP1, FANCG, HOXB3, GDNF, MRPL55, AMHR2, STYXL1, NCALD, CHAC1, PSCA, TMEM158, KRCC1,
BET1L, PSME2, AURKA, ESM1, UCHL3, GNGT2, SLC44A4, PTP4A2, CARD16, ZNF320, SRSF5, SCGB3A2, CYP4X1, SEMA3A, KCTD9, DRAP1, CLCNKA, AFAP1L1, FOXM1, IL33, RECQL, CAPNS1, PDE4A, WDR62, CXXC1,
VEGFC, RPSA2, ACOT7, PIK3AP1, TPM4, SLBP, ZNHIT3, DOK4, OSTM1, MYL9, IFI27L1, SLFN5, ARPC3, RRM2B, EVA1B, OGT, CCL5, ARFRP1, DUS3L, RBBP8, SH2B3, NPHP3, STAT1, ARHGAP26, PRAG1,
RPL36, ORC6, COL16A1, ASS1, IL1RAPL1, LSMEM2, STK4, ANTXR2, CCDC88A, PTPN12, RASSF3, TCN2, KRTCAP3, TNNC1, PAXBP1, PSME1, IGFBP4, GPSM3, CALD1, HECTD2, MRPL57, NHERF2, ARHGAP24, STIM1, POLR2G,
PLCB4, CHKA, PKN3, WNT16, DYSF, TMEM150A, BST2, SERPINA1, NES, SLC25A29, NPTX1, C11orf98, NAPSA, PLCG1, AGAP9, PSPH, CAVIN2, FYN, CLEC1B, R3HCC1, SOX5, COPS5, ETHE1, TMED4, MAPK11,
OASL, WSB1, E2F5, SESN2, ATF4, ZNF514, RAB27A, SARS1, STX1A, WDR27, MAP4K4, CFH, COX8A, TOGARAM2, C6orf141, ASNS, CDK5, BATF2, SEC61B, ANKRD10, RWDD2B, MAP3K5, CACNB1, EIF3C, PTCD3,
ZBTB47, ZNF530, TNFRSF6B, PSMB8, GLP1R, TSPAN3, PREX1, CCNQ, PBX2, NDUFAB1, HMGA1, GOLGA8T, PRELP, TENM3, PCDHB3, TBCEL, GSPT2, ZNF75D, CSGALNACT2, PLAU, DPEP1, UACA, RTF2, INPP1, INPP5F,
SYNGAP1, REEP3, RPL19, DDX39B, SCN2A, VSTM2L, CCPG1, UAP1, RBM5, ATG12, IL1B, NOP16, OR2A12, NELFE, DONSON, PEAR1, NDUFB1, DAPK1, IL1R2, HLA-DRB3, AKT1, ITPK1, IFIT3, PRKD2, PRDM8,
SYNJ2, PXYLP1, DDX60, DGKE, SPRY2, ALKBH3, NEDD8-MDP1, PPM1E, HHLA1, C8orf34, GBP1, NSD2, PRICKLE1, VPS35L, ITGA1, EIF6, SARNP, EIF5A2, ARPC2, AP3B2, TEKT1, ARIH2, PARP14, TNFRSF10C, MFF,
ANXA2, LRRC8A, GPANK1, MMEL1, FABP3, UNC13A, SLC50A1, IFIH1, XCL2, JAK2, SLC35B2, EDA2R, SEC11C, CWC25, RP9, DHX58, CPE, SLIT2, PALM2AKAP2, SH3KBP1, VASP, PHLDA2, NME2, CCDC112, HIKESHI,
NTSR1, UQCC3, CSRP1, SPATS2, CACNG6, CTSL, SLC26A9, MICA, INHBE, TNFRSF10A, ABCD4, IFIT1, SYP, RRP36, IPO5, ECSCR, EIF5, ANO1, ZNF714, SCEL, ACSL5, TBC1D4, ZNF547, NOTCH4, AVL9,
MAP2K1, ADI1, AHCYL2, ASAP2, SMURF2, S100A6, LGALS1, CNTLN, STX3, CDK1, ZC3H12C, SVIP, ZMAT3, ACACA, PSMC3IP, CARD19, LONRF2, HAX1, CDC42EP2, UPK3B, DEGS1, ALDH3A1, PVR, CFDP1, TRAPPC2L,
MAX, GRAMD1B, PSPC1, LYAR, QSOX1, POPDC3, DMTF1, TSPAN19, MRPS6, NOM1, FDPS, KCTD14, NDUFAF5, RIC8A, MAIP1, E2F4, IGF2, NQO1, LY6E, SRSF6, MGP, FST, ADRM1, TNFSF9, RNF144A,
TPM2, IFNL1, ZNF419, EXO5, EIF4EBP1, GOLGA8B, PFDN5, ALKBH6, ST3GAL5, TRAK2, PCSK9, TCF12, RINT1, SLC25A37, CLMP, BCL2L2, MRPL34, MRPL32, SELENOP, ZFP30, TEX30, FBP1, CAMK2D, TMEM216, EML1,
RFLNA, PLEK2, NASP, IFI6, RRS1, DNAJB9, RBM25, PAQR5, MLLT10, GSTT2B, DDIT4L, RAMP1, GRPEL1, ATG4B, LETMD1, CA13, C14orf132, IL15RA, ZNF331, CMPK2, TERF2, PHETA2, GBP4, SLC16A5, TNFRSF4,
IFI27, RPL15, TACC3, BET1, LARP7, PMP22, DOC2B, ZNF783, DDX24, PEX16, ATAD3B, NECAP1, GMPR, SAA2, NUB1, CHPT1, ADCY6, UQCR10, ATP1B1, METTL3, E2F1, UGGT2, TSC22D1, GSAP, ZBTB18,
CSF1, IL11, MT1E, FERMT2, ARFGEF2, RFX8, CLCF1, COX7A1, TOP1, TRIM14, CHCHD2, TP53RK, MOCS1, PTTG1IP, KCNG1, ZNF527, MYEOV, PPP1R18, ATF5, GTF2IRD1, WDR35, ZNF862, BORA, PPM1F, HERC6,
SUGP2, B3GALNT1, GRB10, CFAP44, CNRIP1, TIMM9, SPRY4, CARD8, KRT80, VEGFA, ZNF93, PMEL, CDH11, NGRN, SLCO1C1, FASTK, ACVRL1, SPOCD1, FAM131A, ARSD, HLA-B, KRT81, DPYSL3, MARCHF4, ASIC2,
POLDIP2, NBPF10, ZNF117, CCDC9B, REPIN1, VCL, ZBTB46, CYP4Z1, MOGAT2, PNMA2, KIAA1191, CYLD, SCFD1, SEC14L2, ELOVL6, FBXO7, LMO7, RNF14
